Organism: Homo sapiens
Source: Enrichr library L1000 Kinase and GPCR Perturbations
Set type: genes differentially expressed after knockdown, knockout, mutation or overexpression of the named gene
Resource: https://clue.io/

Up-regulated or higher (300):
CLCN4 RBM34 RPL37A CHRNA10 GPATCH4 CAMKK2 ZBTB7A GCDH ELAC2 TJAP1 IKZF4 OR10H1 H2BC13 CACNA1E GORASP2 HTR2C DCAF13 UBAP2L RASGRP2 RGS6 KCTD13 LOC100130741 GPR45 PODNL1 RPS2P45
NFATC3 PSG11 VCPIP1 TECTA ZNF221 TRPM8 CADPS EZH1 PI4KB BAZ2A TAS2R4 PHF20 GPR63 ZNF355P PRUNE1 TRAFD1 TP63 GRIK4 ZNF268 ZNF3 GPR37L1 SLC16A8 BAIAP2L2 GCK DRD2
IBA57 PLAAT2 LOC92249 ZNF562 RBPJL GARNL3 CACNA2D1 DDX27 FGF23 NPY4R PVT1 ADARB2 DDX52 RS1 AFF2 ATRX H2AC15 ADAM23 H1-1 PPP1R10 TNFRSF4 ZNF839 NIPAL3 MFAP3L RPA4
RAB3GAP2 GPR75 GALR2 DYM TTLL3 ZFR2 QTRT1 RFX1 LILRP2 FOXD3 LCOR LCAT SERGEF PACS1 HSF4 H4C7 METTL8 DOP1A NKX2-5 SPIDR COLQ LOC100272228 NOVA2 DCAF8 PDE6B
CMKLR2 FLJ42627 SNTG2 ZNF224 ZNF440 KRTAP2-4 RNF216 KLF17P1 HCRTR1 URB1 MTNR1A OCLM CDKL1 NYX RAB3GAP1 RHPN1-AS1 TBX4 PTPN1 H2BC15 RAP2B VWA7 CDKN2D ZNF770 ZNF335 PCDHGA11
PDGFB SRF MRPL41 PLAGL2 MAPK11 IDUA RAB40A ICA1 KRTAP1-1 BBS9 NAGLU DGKB RRAGB TBC1D30 AQR IZUMO4 RBMY2FP TRGV5 KRT12 CUL7 DNAJC4 TLE6 TAOK3 TOB2 HTR1A
GBX1 MAGI2 EDA SPINT3 TNPO2 GPR6 PPP6R2 TRHR IFT38 NLGN3 AKAP6 HESX1 RIMS2 ZNF695 CDKL5 CEP41 G6PC2 FBXW10B CNGB1 RFX3 GPR12 CYP2U1 CA5B CSF2 PDE6A
NIPBL MIP SLC25A28 DRICH1 AGFG2 NRXN2 NCR2 NOP14-AS1 HCG4B GCNT4 LOC100288594 PARD6A CC2D1A ZNF518A FAM224A CLCN2 OR2F2 WNT3 ZNF76 RXRB LOC155060 PDCD6 TRD TNR SPATA31C2
PCDHGB5 SLC2A4 DLK2 THAP9 XIAP POM121 LOC100287483 DYRK1B GIPR DCAF4 YWHAH-AS1 S1PR2 NEURL1 FARP2 ETV3 USP2 NTN3 LOC100093698 CCNK PHF14 MSI1 L3MBTL1 MTOR GPX5 KLHL35
OXCT2 WFDC8 VPS13A ABCA11P H2AC18 ERC1 USP22 MBL1P PCDH11Y DGCR6L KLHL1 AMELX PDE4C MAU2 MAML3 CRHR1 TIAM2 DELEC1 SLC6A2 ABCC8 APC2 CRACDL MGAT5 GPR173 HOXA6
CHRND GNAI1 GTF3C5 SUN1 LOC100130331 GFOD1 ST8SIA3 ICOSLG DLGAP4 SLC6A7 STK38 AGAP2 USP34 GRIK1 MORC2 RAB40AL NBR2 SIRT5 LRRC3 BRD4 PKD1 GPER1 FSCN2 FZD1 HCN2
OR7E19P DOT1L PQBP1 LOC100131510 FCGR1A KIF25-AS1 PCMTD2 MAPKBP1 ELSPBP1 PRKACG OSBPL7 ALPG CBFA2T2 S1PR5 MYH15 PDX1 TAS2R14 CRISP1 SCGB1D1 MYO7A MED12 MAGEB3 GON4L CYLD SUPT5H

Down-regulated or lower (300):
ABI2, ABRAXAS2, ACAA2, ACKR5, ADAM19, ADAMTSL3, AGFG1, AGPS, AKAP5, ANKZF1, ANXA2, ANXA2P3, AP3B1, APBB1, ARF6, ARK2N, ARL3, ARMC8, ARPC4, ASB13, ATP5PO, ATP6V0A2, BARX2, BBIP1, BCAT2,
BFSP1, BLVRA, BMAL1, BNIP3, BRD8, BTN1A1, C14orf93, C16orf95, C3orf36, CABP1, CASC3, CASKIN2, CBX5, CCHCR1, CCL16, CD28, CD68, CDC23, CDC25C, CDC42EP2, CDH18, CENPB, CEP43, CHAF1A, CHAF1B,
CHAT, CLCNKB, CLDN11, CLEC4E, CLPB, CLTA, CNOT8, CNPPD1, CNTLN, CNTNAP1, COX10, CRYGB, CUL3, CWF19L1, CYLC1, CYLC2, DHRS7, DMAC2, DNAH3, DNPEP, DOCK5, DRD3, EIF4EBP2, EMC1, ENOPH1,
EPHB4, ERCC8, EXOG, EXOSC7, EYA3, FAM186A, FAM66D, FANCA, FER1L4, FSTL4, GALK1, GEMIN2, GFRA2, GIN1, GK2, GLB1L, GLE1, GLRX3, GPD2, GPRC5C, GPRIN2, GTF2A2, GTF3C2, GUCY2D, HEMK1,
HFE, HJURP, HTR1D, HTR6, IFNA7, IL17A, IL17RC, IL22, ING1, INSL6, ITPA, JAKMIP2, JPT2, KALRN, KAT8, KCNA2, KCND1, KCNQ3, KCTD2, KIAA0586, KIF1C, KIF22, KLHDC10, KLRD1, LCMT1,
LDHB, LHX5, LIMD1, LOC100128640, LOC441601, LOC51145, LPCAT3, LRRC23, LRRC75B, LSM3, MAGEC2, MAP3K14, MBD2, MECR, MFAP3, MRPL33, MRPL49, MRPL9, MRPS7, MTO1, MTPAP, MTUS2, MYCNOS, NAA11, NASP,
NCBP1, NCKIPSD, NDC1, NDUFA2, NDUFS4, NEDD8, NENF, NEUROD4, NF2, NFU1, NHEJ1, NIPSNAP1, NKX6-1, NMRK2, NOL10, NOL12, NOX3, NUDT6, NUP85, NUP88, OAZ3, OGG1, OPRM1, OR12D2, OR5I1,
OR7E24, OSBPL10, OSGIN2, P4HA2, PANK2, PAQR5, PARD3, PDE1A, PDS5B, PDSS1, PEX10, PEX3, PFDN1, PFN1, PHC2, PHF8, PHLDA2, PIK3CB, PIWIL1, PMF1, PML, POLD1, PPARA, PPP1R7, PPP2CA,
PPP2R5A, PRKAA2, PRKCA, PRKN, PRORP, PRPF31, PSG4, PTGDR, PTPRJ, RAB3D, RALB, RHOV, RPAP1, RPL13A, RPL24, RPL32, RPL7A, RPP14, RPS12, RPS13, RPS15A, RPS18, RPS21, RPS24, RPS27,
RPS27A, RPS3, RPS3A, RPS4Y1, RPSA, S100A6, SCN10A, SEC22A, SEC24D, SERP1, SH3BP1, SHPK, SIGLEC7, SIM1, SIRPB1, SIRT4, SLC16A3, SLC19A3, SLC26A6, SLC35C1, SLC35D2, SLC39A9, SLC4A8, SLC9D1, SMAD9,
SNRNP27, SNTB1, SNU13, SPX, SS18L2, SSR2, ST3GAL2, ST3GAL4, STAM2, STAMBPL1, STK24, STX17, SURF2, SVEP1, SYPL1, TARBP2, TEX13A, THOC5, TIMELESS, TIMM9, TMCO1, TMEM115, TMEM94, TMPRSS15, TOLLIP,
TOMM22, TP53BP2, TPI1, TRIM14, TSPAN14, TSPAN4, TUBGCP2, UBOX5, USP49, VPS53, WDR55, XPNPEP1, YAF2, YIF1B, ZBTB32, ZDHHC3, ZHX3, ZNF142, ZNF197, ZNF286A, ZNF343, ZNF484, ZNF492, ZP2, ZSCAN5A

Gene set: EGFR knockdown 96h A375
